# GSE117045 1 V 0 AMPHETAMINE MOUSE

Organism: Mus musculus
Source: Enrichr library RummaGEO DrugPerturbations 2025
Set type: genes differentially expressed after treatment with a drug or compound
Resource: https://rummageo.com/

Up-regulated or higher (15):
Ptpn20 Lrrc17 Sptlc2 Wdr11 Nudt6 Il1rap Lgi2 Chrna4 Nvl Coq7 Adck1 Tmem44 Prob1 Fam110d Fam149a

Down-regulated or lower (19):
Adissp, Bbs7, C1qc, C5ar1, Capza3, Fabp5, Fblim1, Glt8d1, Gmpr, Mettl6, Nub1, Pdxdc1, Preb, Prelid3a, Slc25a51, Snrnp70, Syce2, Tent2, Tor3a

Study: GSE117045
